Organism: Homo sapiens
Source: Harmonizome dataset LINCS L1000 CMAP Signatures of Differentially Expressed Genes for Small Molecules
Set type: small molecule perturbation
Association: gene-small molecule associations by differential expression of gene following small molecule perturbation
Measurement: gene expression by L1000 assay

Increased expression (121):
1060P11.3 ABCA1 ABHD11 ADAM28 AHNAK2 AMDHD2 ANGPTL2 ANKRD36B ANXA1 ANXA4 ARG1 ARL4C ATP9A CAMLG CCNB1IP1 CD44 CD55 CDK19 CDK5RAP3 CDKN1A CEBPB CEP57 CHI3L1 CHMP6 CIRBP
CLEC2B CSGALNACT1 CSNK1D CSNK2A2 CTSD CTSK CUTA CYBRD1 DKK1 DUSP6 EIF3E EIF3F EIF3L EIF4B ENOSF1 ETV1 EVI2A EXOC1 FBXO21 FXR1 GATAD1 GLRX GNB5 GNPDA1 GPR137B
GPX4 GSDMB GUSB H2AC25 HEBP2 HMGA1 HMGA2 HOXA5 HSD17B2 IGBP1 IMPDH2 INSR IPO7 IRS1 IRS2 ITGB4 KCNN4 KLHDC2 KYNU LETMD1 LINC00342 LXN MAP2K5 MET MGAT4B
MLPH N4BP2L1 N4BP2L2 NELL2 NOP53 NPC1 NSUN5P2 NT5E OPHN1 P4HTM PARP6 PGLS PHYH PLPP2 POSTN PTPRO PXMP2 QARS RAB4A RAD50 RFNG RGS17 SCD5 SERPINF1 SLC25A6
SLC35E2B SNCA SNHG32 SOX11 SPRY1 SPRY2 STX1A SYNE2 TCEA2 TCN1 TM4SF4 TPP1 VAT1 VPS13C VPS41 WDR13 WDR19 WDR45 WWOX XIST YBX3

Decreased expression (170):
ABAT, ACAT2, ACKR3, ACTB, ADAM19, ADGRG1, AK4, ALB, ALDOC, ALOX15B, AMMECR1, ANP32A, AQP3, ATP1B1, AURKA, BAMBI, BAZ1A, BIRC3, BNIP3, C1orf116, CALB1, CCL2, CCL20, CD58, CDC20,
CDC42, CFLAR, CNN3, COL4A5, CRYAB, CSRP2, CTSC, CTSZ, CXCL1, CXCL12, CYB5A, CYP51A1, DBI, DDIT4, DEFB1, DHCR24, DHCR7, DHRS2, EDN1, EFHD1, EGF, EGLN3, EMP2, FADS2, FADS3,
FCER1A, FERMT2, FGFR2, FGFR3, FILIP1L, FOLR1, GATA6, GATAD2A, GBP1, GCLM, GGH, GLIPR1, GPC1, GPRC5A, GSTA1, GSTM3, H2BC12, H2BC12L, H2BC5, H2BC9, HILPDA, HMGCR, HMGCS1, HOMER2, HOXC10,
HSPA4L, HSPA5, HSPA8, HSPB8, HYOU1, ICAM1, IDI1, IGFBP3, IGFBP5, IGL, IGSF3, IL32, IL6ST, IL7R, INSIG1, ITGA4, ITPR1, JCHAIN, JMJD6, KPNA2, MAGEA12, MAGEA3, MAGEA6, MAL, ME1,
MLLT11, MSMO1, MSX1, MT1E, MYCBP, MYL9, NAT1, NDRG1, NEDD9, NEFH, NEFL, NES, NFKBIA, NHERF1, NPR3, P3H2, P4HA1, P4HA2, PALLD, PBK, PEA15, PEG10, PELI1, PGAM1, PGK1,
PIR, PLEKHF2, PLOD2, PON2, PPP1R3C, PRAME, PRKCB, PRSS23, PTGDS, QPRT, RAB11FIP1, RHCG, RHOB, RIT1, RSU1, SCARB1, SCD, SDC2, SELENOT, SERPINE2, SIAH2, SKP2, SLC16A1, SLC16A3, SLC2A1,
SLC2A6, SLC7A5, SPAG4, SQLE, SRGN, STK17A, TACSTD2, TAP2, THBS1, TMEM47, TNC, TNFAIP3, TNFAIP8, TNFRSF11B, TPM1, TTC39A, TUBA4A, TWF1, VCAM1, WNT5A

Gene set: BRD-A45498368_WYE-125132_HA1E_24_h_10_um
